ZXDC DEPLET MOUSE GSE45417 CREEDSID GENE 1257 DOWN
Mus musculus (genes given as human orthologs), ChEA3 benchmark signatures

Content: genes that go down after a single transcription factor is knocked out, knocked down or overexpressed (GEO study)

Genes (286):
FCGR1BP, RAD51C, GPRASP2, PDCD4-AS1, ZSCAN16, ANKRD36B, A2M-AS1, ZNF536, DEFB1, ERCC6L, CTPS1, LINC00051, GINS1, ART3, GPR160, UHRF1, PFAS, ERV3-2, WBP2NL, ATP8B4, GJB2, RRS1, RTN4IP1, NFE4, GHDC,
AGL, MRPL1, PRKXP1, NCAPG, PRL, CRYBG1, ZNF225, DYNLT2B, TET1, CENPU, MYB, FPR2, ZWINT, ZBED5-AS1, PUDP, MS4A3, LAMP5, FKBP5, PRMT6, CHAC2, SLC16A9, RPA4, AOAH, IPCEF1, RMI1,
ATG4C, NLRP2, SPOCK1, ZNF670, AMPD1, PRTN3, PLRG1, NAPEPLD, AQP9, ARL6, RAB7B, CUX2, FPGT, ACBD6, PRKACB, CIP2A, CTF1, WASHC5, CARD9, GJA1, PLAC8, DOCK10, ZFP62, LYSMD1, WASHC3,
SEPHS1, ZNHIT6, CHRNA5, SKA1, FRAT1, ST3GAL6, ELANE, PSCA, ETNK2, ANKRD35, SLAMF8, ZNF432, CRNKL1, NPTX2, ZNF655, VSIG4, CCT5, USP27X, C3AR1, POLR1F, SAMD9, PRKAR2B, PTPN22, DSG4, CDC7,
RAB30-DT, OIP5, HSPA4L, TGFBR3, ZNF804A, TTC32, WDR54, ZXDC, LINC00698, IL22RA2, CHRNA7, NDUFAF4, POLA1, DLGAP1-AS2, VPREB1, DSCC1, NEK3, POGLUT1, CENPK, CTSG, NLRC3, ZNF780A, ZNF512, TGIF2, RNASE3,
KCTD12, SURF2, ALOX12B, DHX9, LYRM7, SUCNR1, SPCS2, PLS1, MCM7, RAD51AP1, TRIM21, RABIF, ZC2HC1B, CENPM, PLPP6, ATRIP, GPR18, SMKR1, ZBED8, NOSTRIN, MROCKI, ZNF195, PUS7, HRH1, SIRPD,
CCL4, SLAMF7, TWIST2, CCNE2, NEDD4, MCM3, SNAPIN, L3MBTL3, CLEC12B, ELAC1, LRRCC1, DARS2, IPO9, UTP20, ABCD3, IL7R, ICMT-DT, PBK, TMEM121B, RASSF2, CMSS1, EVI2B, TMEM217, CARD6, WDR76,
VAV1, ZNF124, SLA, ZNF407-AS1, GSPT2, ITGB3BP, STK38L, JAGN1, GAS2L3, NCOA5, SAMD13, MB, LINC01243, DISC1, GXYLT1, MSTN, GLIPR1, TCF19, IQCH-AS1, GLIPR2, KIF28P, CENPF, ASRGL1, AMDHD1, TMEM255A,
TRAK2, KRCC1, TMEM238, OTUD6B-AS1, AMIGO2, SUGCT, SLC18A3, TREM2, CENPE, SEC14L1P1, CDKN2B, HELLS, GAPT, CCL8, TLR4, CDC45, FEN1, RETN, SGIP1, ERVMER34-1, CCL7, LINC00597, SLC25A12, SLC35B4, NETO2,
NGF, BLNK, CAMK1D, SLC5A3, RGS18, SPATS1, FAM216A, BTBD10, THBS4, PRM2, CCL2, ZNF658, FAM107B, ASAP1-IT1, TNFSF4, LINC00537, FANCL, POP5, ZNF605, HHEX, DHFR, CORO1A, GAS6-AS1, LRRC69, PCDHA10,
FGF13, IL18R1, CBS, ALKBH3, MNS1, MCM4, POLE2, DET1, ABCA17P, PLGLA, TIGD2, MAT2A, PXMP2, TCTA, RNASE2, IL10RB-DT, SACS, SPC25, RPP40, EMB, ZNF596, LGALS12, CYP46A1, KAT2B, PTPRH,
KMO, CENPS, SANBR, ZDHHC23, LYPLAL1, FCGR1CP, ZNF713, FJX1, CX3CR1, TDO2, CD180
